# VA-57-TF22_0.01uM

Organism: Homo sapiens
Source: Harmonizome dataset NIBR DRUG-seq U2OS MoA Box Gene Expression Profiles
Set type: drug perturbation
Association: gene-drug perturbation associations by differential expression of gene following drug perturbation
Measurement: gene expression by RNA-seq

Dose=0.01uM (Novartis)

Increased expression (3):
- MYL6 (myosin light chain 6)
- ZNF384 (zinc finger protein 384)
- RPLP2 (ribosomal protein lateral stalk subunit P2)
